Rko Ctaz Ko Putback GSE128257 1
Homo sapiens, Enrichr library RNAseq Automatic GEO Signatures Human

Study: GSE128257
Set type: genes differentially expressed between conditions of a GEO RNA-seq study

Up-regulated or higher (250):
SLC38A2, PIGK, MT1E, ARHGEF2, DSP, BBX, H2AC18, CARS1, GABARAPL1, TTC3, TXNIP, NFE2L1, STXBP6, MTHFD2, SH3BGRL2, FKBP3, GTF2H3, CASP4, TUFT1, LDHB, USP9X, MCTP1, ZKSCAN1, AP1AR, CRYBG3,
KDM7A, S100A10, DERA, PLCB4, MTUS1, SLCO1B3, NQO1, LETMD1, CASD1, MIA2, TES, GHITM, NCOA7, RRM2B, STAG2, PDE4D, AIG1, GPT2, RSL24D1, TXNRD1, TAGLN, PCMTD2, OGA, AKAP9, SDCCAG8,
HAS2, FBXO30, SERINC3, UBC, FER, DDX21, SLC3A2, TRIM25, THBS1, HAPSTR1, CEP170, C1orf52, TSEN15, RPL21, CCDC141, CSDE1, ARHGEF19, ZFAND1, CHMP2B, PRIM1, DNAJC22, NFIL3, C19orf33, TMEM144, NIPAL3,
ROBO4, AHNAK, SLC7A11, LCP1, GADD45B, CALD1, RPS12, CRACR2A, UHMK1, PRNP, PUS7L, ETNK1, TMX3, IFITM1, TSLP, RPS3A, RNF41, GARS1, DHX40, BLTP1, RLIG1, CHAC1, DUXAP9, CCN1, SMPDL3B,
NARS1, UAP1, CD55, ALG10B, ASNS, HPCAL4, GLG1, SERINC1, PAN2, YIPF4, ABL2, WDR36, PLEKHB1, SLC2A3, SLC7A5, HSPD1, SOS2, HERC4, SLC7A6, BLTP3A, DNAJC12, ANAPC16, RBCK1, FAM169A, ANO6,
RPS27A, FZD6, XPOT, MT1M, RPL22, CDC50A, ABLIM1, TSC22D3, SYDE2, GABARAPL2, GTPBP2, SLC1A4, KRAS, IFFO2, SLC6A9, SUN3, SRFBP1, RB1CC1, DDIT4, EPRS1, ANKRD11, PCK2, SRP72, PFKFB2, MANEA,
YBX3, LARGE2, RAB3GAP1, LGALS3BP, WWTR1, WARS1, MT1L, CLCN3, CCPG1, TRIB3, SLC25A36, EMP1, DDX60L, RPL7, SMAD3, MARS1, SKIL, ATP1A1, ATP5F1B, TBC1D30, INTS13, JAG1, SEL1L3, YARS1, IFI16,
RPLP1, DST, CBLB, MYO5C, PEX5, GFPT1, MYO5B, NEMP1, RHBDD1, PDCD4, SLFN5, GOT1, ARHGEF28, ATF7IP, LARS1, PDPR, TMEM192, SLC39A14, TUBE1, SARS1, SELENOI, PPP1R15A, ADAM9, SMIM30, RPL5,
HSPA13, PPP1R3B, GPAT3, TMEM268, AGO2, PPFIBP1, SERPINB1, LTN1, CEBPG, HOOK1, LURAP1L, GRB10, ATXN1, PABPC1, CLIC4, TGIF1, MYEOV, PHGDH, IFRD1, PSPH, IFI6, LRP6, DDIT3, SOAT1, IGFBP6,
ANXA5, FAM234B, AZIN1, PREPL, SCARF1, EFNB2, CHMP4C, EIF2S2, SLC38A1, ENAH, GART, SLC1A5, SLC7A1, GOLT1B, MAP1LC3B, TCEA1, AARS1, PFKM, STAT1, TOM1L1, PSAT1, NEMP2, DOCK7, TRPM7, SPINT2

Down-regulated or lower (250):
TM4SF1, RAMP1, RABL6, TUBA4A, SERPINA1, LTBP2, PLCB3, GTF3C5, MAP7D1, CLIP2, FAR2, OSBPL11, LMAN1, TRIM28, RHOF, NUP214, TNFSF15, LRIG3, FOSL1, CSNK1E, ZNF395, FHOD1, DTX4, NKX3-1, ACSL5,
CTR9, ST3GAL1, SACK1D, SH2B3, ADTRP, P4HB, ESM1, THOP1, SH3PXD2B, KCNN4, IL13RA2, AOX1, DVL1, SHROOM1, SELENOT, HSD3B7, TNIP1, PDIA4, AHSA1, TUBB2A, MDC1, FASN, H2AX, MAP1LC3C, STIP1,
SPATA18, MSN, CALB2, AGRN, MKI67, DOT1L, DYNC2I2, NFKBIA, FADS2, CACNA2D1, PALD1, CLUH, CDCA4, STC1, VAMP8, PFN2, SOD2, GALNT12, PGF, MVP, FRMD4A, MMP1, CDC20, KIFC1, ENC1,
SMTN, EHD1, PCSK9, CTSH, ARHGDIA, RHOBTB3, PLIN3, BAG3, TNFAIP2, EFHD2, CSNK1D, GNA15, IL11, RGS4, FARSB, KCTD5, OPCML, SEMA7A, HSPA8, ARHGAP31, H1-10, ANXA11, ABR, ZNF474, TLN1,
ACSS1, FBXO8, HSPA1B, RAPGEF1, CDC123, GRAMD2B, FOXD1, AKAP17A, PFKFB3, TNFRSF10D, IRAK2, GPC6, TMEM158, SEMA3D, TACC3, LRRC59, ANTXR2, SAPCD2, BMP4, ANXA6, MCRIP1, TUBAL3, ZNF438, EIF3B, CD82,
ICAM1, ASB1, NUSAP1, PAQR5, HR, SLC35F2, KIAA0930, PRDM8, ECM1, PTRH1, TTYH3, IMPDH1, ODC1, BIRC3, ACTB, GYS1, PSME4, ARHGAP22, TIMM23, DBN1, TRAF1, SSBP3, MYO9B, SRRT, ESPL1,
PLAU, JUND, BCL2A1, PFN1, ST6GALNAC4, TNC, TMCC3, SH3RF3, PBX3, MTG1, SLCO4A1, NIBAN2, IL32, DAXX, HLA-B, GAK, TNIP2, ACOT7, CD44, APPL1, ASS1, NRP1, CXCL8, SGIP1, S100A16,
CCNF, PSMD13, CCNB1, ITPR3, FSCN1, NECTIN1, TNFSF8, RRM2, ERCC1, TEX10, TUBB4B, NOTCH1, DNAAF5, ARHGAP29, MRS2, HBE1, DNAJA1, VIM, CIB2, PIP4K2A, TUBB, RASSF8, WNK2, H2AC19, TUBG1,
ACTN4, FAAH, SLC15A3, LYN, FDFT1, RTCB, FBRSL1, HEXB, RBM17, GFPT2, RAC2, METRN, HBEGF, NACC2, MAPKAP1, HSPB1, DNAJB1, CBR1, ZEB1, HGH1, GPX3, MMP10, PLK1, CCR10, FMNL2,
TUBA1C, TBC1D10B, IDH2, CEP170B, NFKBIE, HGF, LAMA1, TONSL, RASA3, EPS15L1, HPCAL1, SEMA3A, HMGA1, RECQL4, MYO10, TNFAIP3, INCENP, MMP14, ACTN1, CCN2, TTN, CD276, SIPA1, C2CD2, H3P6
